LJP005 A549 24H-BYL719-10
Homo sapiens, Enrichr library LINCS L1000 Chem Pert

Set type: genes differentially expressed after treatment with a drug or compound
Resource: https://clue.io/

Up-regulated or higher (55):
- IFITM1 (interferon induced transmembrane protein 1)
- SLC39A6 (solute carrier family 39 member 6)
- OBSL1 (obscurin like cytoskeletal adaptor 1)
- SERPINI1 (serpin family I member 1)
- REEP5 (receptor accessory protein 5)
- GJA1 (gap junction protein alpha 1)
- CST7 (cystatin F)
- SERPINB2 (serpin family B member 2)
- ANXA1 (annexin A1)
- TNFRSF21 (TNF receptor superfamily member 21)
- CAV1 (caveolin 1)
- MAGED2 (MAGE family member D2)
- CFD (complement factor D)
- CDKN1B (cyclin dependent kinase inhibitor 1B)
- CST1 (cystatin SN)
- P4HTM (prolyl 4-hydroxylase, transmembrane)
- TNFAIP2 (TNF alpha induced protein 2)
- CHGB (chromogranin B)
- CFB (complement factor B)
- ARL4C (ARF like GTPase 4C)
- BEX3 (brain expressed X-linked 3)
- IFITM2 (interferon induced transmembrane protein 2)
- ARHGEF12 (Rho guanine nucleotide exchange factor 12)
- CD36 (CD36 molecule (CD36 blood group))
- KRT23 (keratin 23)
- PERP (p53 apoptosis effector related to PMP22)
- ERBB4 (erb-b2 receptor tyrosine kinase 4)
- DUSP6 (dual specificity phosphatase 6)
- BCAM (basal cell adhesion molecule (Lutheran blood group))
- IFITM3 (interferon induced transmembrane protein 3)
- NTS (neurotensin)
- LGALS8 (galectin 8)
- ESR1 (estrogen receptor 1)
- HOXA5 (homeobox A5)
- CYB5A (cytochrome b5 type A)
- TBX2 (T-box transcription factor 2)
- PIEZO2 (piezo type mechanosensitive ion channel component 2)
- TCEA2 (transcription elongation factor A2)
- UGCG (UDP-glucose ceramide glucosyltransferase)
- SLC35E2B (solute carrier family 35 member E2B)
- HSD17B11 (hydroxysteroid 17-beta dehydrogenase 11)
- BTG1 (BTG anti-proliferation factor 1)
- TRAPPC6A (trafficking protein particle complex subunit 6A)
- BEX1 (brain expressed X-linked 1)
- MARCKS (myristoylated alanine rich protein kinase C substrate)
- ZIC1 (Zic family zinc finger 1)
- HPGD (15-hydroxyprostaglandin dehydrogenase)
- SOX4 (SRY-box transcription factor 4)
- VAT1 (vesicle amine transport 1)
- DUSP4 (dual specificity phosphatase 4)
- TLE2 (TLE family member 2, transcriptional corepressor)
- SLC38A2 (solute carrier family 38 member 2)
- RPL22 (ribosomal protein L22)
- NRIP1 (nuclear receptor interacting protein 1)
- IRS2 (insulin receptor substrate 2)

Down-regulated or lower (34):
- MAGEA6 (MAGE family member A6)
- PLAAT4 (phospholipase A and acyltransferase 4)
- HTATIP2 (HIV-1 Tat interactive protein 2)
- RAC2 (Rac family small GTPase 2)
- HAPLN1 (hyaluronan and proteoglycan link protein 1)
- LRRFIP1 (LRR binding FLII interacting protein 1)
- LEF1 (lymphoid enhancer binding factor 1)
- SOAT1 (sterol O-acyltransferase 1)
- TPD52L1 (TPD52 like 1)
- AEBP1 (AE binding protein 1)
- SPR (sepiapterin reductase)
- GREM1 (gremlin 1, DAN family BMP antagonist)
- PSPH (phosphoserine phosphatase)
- DENND1B (DENN domain containing 1B)
- SCRG1 (stimulator of chondrogenesis 1)
- ALDOC (aldolase, fructose-bisphosphate C)
- MAGEA3 (MAGE family member A3)
- MAGEA12 (MAGE family member A12)
- BHLHE41 (basic helix-loop-helix family member e41)
- SHCBP1 (SHC binding and spindle associated 1)
- NCAM1 (neural cell adhesion molecule 1)
- BIRC3 (baculoviral IAP repeat containing 3)
- MAPK13 (mitogen-activated protein kinase 13)
- MALL (mal, T cell differentiation protein like)
- RUBCNL (rubicon like autophagy enhancer)
- CBR3 (carbonyl reductase 3)
- TRIB3 (tribbles pseudokinase 3)
- MMP12 (matrix metallopeptidase 12)
- C3orf52 (chromosome 3 open reading frame 52)
- HEPH (hephaestin)
- CYP1B1 (cytochrome P450 family 1 subfamily B member 1)
- CDC25A (cell division cycle 25A)
- AK4 (adenylate kinase 4)
- LMO4 (LIM domain only 4)
